Set: Outgrowth neurite regulate autism summary, PMC5112273 (Table1)
Species: Homo sapiens
Database: Enrichr library Table Mining of CRISPR Studies
Study: PMC5112273
Set type: hits from tables of published CRISPR screens

Genes (15):
PTEN NLGN4X PRICKLE1 CTTNBP2 FMR1 UBE3A GRIN2B ELMO1 STXBP5 CNTNAP2 NCAM2 MYO16 DYRK1A CDKL5 MECP2
